# LY2090314_NCI-H2122

Organism: Homo sapiens
Source: Harmonizome dataset Tahoe Therapeutics Tahoe 100M Perturbation Atlas
Set type: drug perturbation
Association: gene-drug perturbation associations by differential expression of gene following drug perturbation
Measurement: gene expression by RNA-seq

LY2090314 perturbation in NCI-H2122 cell line (Tahoe Therapeutics)

Increased expression (100):
HSP90AA1 GRB10 LMO7 B2M LAMC2 ITGA2 LOC102724023 CTBP2 CEMIP UBC FN1 RBM47 ARHGAP21 RAB11FIP1 SVIL GULP1 SLC5A3 ZBTB20 TXNRD1 TPR MACF1 SLC38A1 ELF3 FAM13A ARHGAP26
EGFR BMAL2 AGAP1 MMAB FUS NPEPPS PTGES3 DNAJB1 OSBPL10 CDK13 ANKRD28 FHIT KDM6A PCBP3 MYO6 PUM2 CTNND1 SH3KBP1 RRBP1 TJP1 BNIP3L YWHAG ZSWIM6 ANKIB1 IFRD1
PMAIP1 NEBL MBNL1 ABHD17C ITPKC TMSB10 SETD2 IFIH1 PICALM PRRC2C CEACAM6 IGF1R SAMD5 GOLGA4 XPO1 HNRNPA2B1 SEMA4B MYO5B CD55 ACSL3 GSK3B MRTFA PARP14 RSAD2 AKAP9
LIMCH1 SOX4 SLK MYOF BACE2 BBX ELF2 SMOC1 MUC16 YBX3 KDM5B ARIH1 RPS17 PTK2 RPL7A PPP3CA PAFAH1B1 PDE8A USP53 RPL15 NFKB1 SFSWAP SERPINE2 ANKHD1 SMG7

Decreased expression (100):
- PDE4D (phosphodiesterase 4D)
- NDRG1 (N-myc downstream regulated 1)
- ERRFI1 (ERBB receptor feedback inhibitor 1)
- ELL2 (elongation factor for RNA polymerase II 2)
- HSP90B1 (heat shock protein 90 beta family member 1)
- GAPDH (glyceraldehyde-3-phosphate dehydrogenase)
- ITGB1 (integrin subunit beta 1)
- MAST4 (microtubule associated serine/threonine kinase family member 4)
- IGF2 (insulin like growth factor 2)
- TRIO (trio Rho guanine nucleotide exchange factor)
- ATP2C2 (ATPase secretory pathway Ca2+ transporting 2)
- FNDC3B (fibronectin type III domain containing 3B)
- PHLDB2 (pleckstrin homology like domain family B member 2)
- PTPN12 (protein tyrosine phosphatase non-receptor type 12)
- DOCK4 (dedicator of cytokinesis 4)
- MCTP1 (multiple C2 and transmembrane domain containing 1)
- NAP1L1 (nucleosome assembly protein 1 like 1)
- MCTP2 (multiple C2 and transmembrane domain containing 2)
- ANXA1 (annexin A1)
- ROBO2 (roundabout guidance receptor 2)
- PLOD2 (procollagen-lysine,2-oxoglutarate 5-dioxygenase 2)
- TEAD1 (TEA domain transcription factor 1)
- DGKD (diacylglycerol kinase delta)
- ZMYND8 (zinc finger MYND-type containing 8)
- TM9SF3 (transmembrane 9 superfamily member 3)
- SOS2 (SOS Ras/Rho guanine nucleotide exchange factor 2)
- MAP3K20 (mitogen-activated protein kinase kinase kinase 20)
- MAML2 (mastermind like transcriptional coactivator 2)
- ERC1 (ELKS/RAB6-interacting/CAST family member 1)
- RTN4 (reticulon 4)
- CDKAL1 (CDKAL1 threonylcarbamoyladenosine tRNA methylthiotransferase)
- HOOK2 (hook microtubule tethering protein 2)
- SPAG9 (sperm associated antigen 9)
- PARD3 (par-3 family cell polarity regulator)
- HSPD1 (heat shock protein family D (Hsp60) member 1)
- ASH1L (ASH1 like histone lysine methyltransferase)
- JMJD1C (jumonji domain containing 1C)
- PTPN14 (protein tyrosine phosphatase non-receptor type 14)
- SDC4 (syndecan 4)
- SERPINE1 (serpin family E member 1)
- MCL1 (MCL1 apoptosis regulator, BCL2 family member)
- OSMR (oncostatin M receptor)
- ENO1 (enolase 1)
- VCL (vinculin)
- MAP3K2 (mitogen-activated protein kinase kinase kinase 2)
- PPP2R2A (protein phosphatase 2 regulatory subunit Balpha)
- IGFBP3 (insulin like growth factor binding protein 3)
- IFIT3 (interferon induced protein with tetratricopeptide repeats 3)
- MORF4L2 (mortality factor 4 like 2)
- DOCK5 (dedicator of cytokinesis 5)
- LPP (LIM domain containing preferred translocation partner in lipoma)
- NUFIP2 (nuclear FMR1 interacting protein 2)
- CBFA2T2 (CBFA2/RUNX1 partner transcriptional co-repressor 2)
- NKD1 (NKD inhibitor of Wnt signaling pathway 1)
- RAD51B (RAD51 paralog B)
- FTH1 (ferritin heavy chain 1)
- OGA (O-GlcNAcase)
- HS2ST1 (heparan sulfate 2-O-sulfotransferase 1)
- KYNU (kynureninase)
- NRIP1 (nuclear receptor interacting protein 1)
- USP34 (ubiquitin specific peptidase 34)
- AP1G1 (adaptor related protein complex 1 subunit gamma 1)
- BTG1 (BTG anti-proliferation factor 1)
- MBD5 (methyl-CpG binding domain protein 5)
- MDM2 (MDM2 proto-oncogene)
- FMN1 (formin 1)
- TBC1D22A (TBC1 domain family member 22A)
- ZC3H11A (zinc finger CCCH-type containing 11A)
- RPS24 (ribosomal protein S24)
- ABI1 (abl interactor 1)
- SIPA1L3 (signal induced proliferation associated 1 like 3)
- ZFAND3 (zinc finger AN1-type containing 3)
- ANO6 (anoctamin 6)
- SPRED2 (sprouty related EVH1 domain containing 2)
- MAP4 (microtubule associated protein 4)
- EEF1G (eukaryotic translation elongation factor 1 gamma)
- MON2 (MON2 regulator of endosome-to-Golgi trafficking)
- RPL4 (ribosomal protein L4)
- PPFIA1 (PPFI scaffold protein A1)
- SBF2 (SET binding factor 2)
- SRSF11 (serine and arginine rich splicing factor 11)
- PDLIM5 (PDZ and LIM domain 5)
- SF3B1 (splicing factor 3b subunit 1)
- EIF3A (eukaryotic translation initiation factor 3 subunit A)
- EHBP1 (EH domain binding protein 1)
- ETNK1 (ethanolamine kinase 1)
- MXD1 (MAX dimerization protein 1)
- B4GALT5 (beta-1,4-galactosyltransferase 5)
- IMMP2L (inner mitochondrial membrane peptidase subunit 2)
- BAIAP2L1 (BAR/IMD domain containing adaptor protein 2 like 1)
- TNFRSF10B (TNF receptor superfamily member 10b)
- LAMB3 (laminin subunit beta 3)
- TTC17 (tetratricopeptide repeat domain 17)
- NALF1 (NALCN channel auxiliary factor 1)
- CSNK1A1 (casein kinase 1 alpha 1)
- KANSL1 (KAT8 regulatory NSL complex subunit 1)
- YBX1 (Y-box binding protein 1)
- MACC1 (MET transcriptional regulator MACC1)
- CANX (calnexin)
- RPS6 (ribosomal protein S6)
